Organism: Homo sapiens
Source: DSigDB
Evidence: expression signature from Connectivity Map microarrays

Down in HL60 cells (3):
WSB1 ATM RNF125

Down in PC3 cells (16):
TWF1 GTF2H3 HIPK2 GNL3L SLC25A36 ATM LINC00273 ZNF652 IGF2R XRCC2 YLPM1 JUN ATXN7L3B BLTP2 CFDP1 BCLAF1

Up in PC3 cells (1):
INSIG1

Compound: benzydamine
